Organism: Homo sapiens
Source: Harmonizome dataset Tahoe Therapeutics Tahoe 100M Perturbation Atlas
Set type: drug perturbation
Association: gene-drug perturbation associations by differential expression of gene following drug perturbation
Measurement: gene expression by RNA-seq

Increased expression (100):
HSP90B1, HSPA5, GOLGA4, HIVEP2, FNDC3B, EEF1A1, KDM6A, MYH9, TTC3, SPTAN1, HELZ, BBS9, DNAJC3, CLTC, MKI67, CTNNA1, H1-0, GOLGB1, GFPT1, TMF1, SEC24D, DYNC1H1, TJP1, EEF2, COG6,
P4HB, PCLO, ANKRD36, TUSC3, ZFAND3, H1-4, DYRK1A, HDLBP, NRIP1, PDIA5, HYOU1, RAB3GAP1, BCKDHB, FNIP1, BTAF1, CNOT1, PHF3, NBAS, APLP2, PHC3, SEC31A, NIBAN1, MYEOV, PUM2, SPAG9,
NIPBL, CLINT1, CAMTA1, UBR5, JMJD1C, COPA, ATXN7, MON2, NBEA, TMEM39A, VGLL4, CDK5RAP2, NUP58, RNF145, FTH1, ARHGEF12, MAGI3, RANBP2, SETD2, SNX9, CANX, PGM3, TBL1X, LARP1B, WAC,
ARID1A, CREB3L2, BRD2, TGFA, VPS13B, LMAN1, CKAP5, LCOR, GARS1, PCM1, SEC61A1, INTS6, SETD5, CALR, HSPA8, IARS1, TRA2B, CCDC138, RAPGEF2, BBX, PDIA4, ARF4, TXNRD1, SRRM2, AFDN

Decreased expression (100):
- TMSB10 (thymosin beta 10)
- PTMA (prothymosin alpha)
- ACTG1 (actin gamma 1)
- TPT1 (tumor protein, translationally-controlled 1)
- RPL35A (ribosomal protein L35a)
- HSP90AA1 (heat shock protein 90 alpha family class A member 1)
- MT2A (metallothionein 2A)
- PSD3 (pleckstrin and Sec7 domain containing 3)
- ASPH (aspartate beta-hydroxylase)
- FTL (ferritin light chain)
- DCBLD2 (discoidin, CUB and LCCL domain containing 2)
- HMGA2 (high mobility group AT-hook 2)
- RPS8 (ribosomal protein S8)
- SIPA1L3 (signal induced proliferation associated 1 like 3)
- RPS6 (ribosomal protein S6)
- AHNAK (AHNAK nucleoprotein)
- TPM4 (tropomyosin 4)
- GAPDH (glyceraldehyde-3-phosphate dehydrogenase)
- NDRG1 (N-myc downstream regulated 1)
- ALCAM (activated leukocyte cell adhesion molecule)
- CD44 (CD44 molecule (IN blood group))
- NUCKS1 (nuclear casein kinase and cyclin dependent kinase substrate 1)
- RPL31 (ribosomal protein L31)
- RPS24 (ribosomal protein S24)
- RPL23 (ribosomal protein L23)
- RBMS3 (RNA binding motif single stranded interacting protein 3)
- RPL9 (ribosomal protein L9)
- DLC1 (DLC1 Rho GTPase activating protein)
- HMGA1 (high mobility group AT-hook 1)
- S100A10 (S100 calcium binding protein A10)
- RPL34 (ribosomal protein L34)
- LAMA4 (laminin subunit alpha 4)
- RHEX (regulator of hemoglobinization and erythroid cell expansion)
- RPL12 (ribosomal protein L12)
- RPL11 (ribosomal protein L11)
- VCL (vinculin)
- LAMB3 (laminin subunit beta 3)
- ITGB1 (integrin subunit beta 1)
- KRT7 (keratin 7)
- TMSB4X (thymosin beta 4 X-linked)
- UBE2E2 (ubiquitin conjugating enzyme E2 E2)
- PCED1B (PC-esterase domain containing 1B)
- RPS27A (ribosomal protein S27a)
- RPL37A (ribosomal protein L37a)
- ITGA3 (integrin subunit alpha 3)
- RPS12 (ribosomal protein S12)
- DSCAML1 (DS cell adhesion molecule like 1)
- FLNA (filamin A)
- ZFP36L1 (ZFP36 like 1 zinc finger CCCH-type)
- YWHAB (tyrosine 3-monooxygenase/tryptophan 5-monooxygenase activation protein beta)
- PHLDB2 (pleckstrin homology like domain family B member 2)
- LIMCH1 (LIM and calponin homology domains 1)
- EGFR (epidermal growth factor receptor)
- RPL7A (ribosomal protein L7a)
- RPL37 (ribosomal protein L37)
- IGFBP3 (insulin like growth factor binding protein 3)
- CCND1 (cyclin D1)
- RPS29 (ribosomal protein S29)
- RPS19 (ribosomal protein S19)
- MYL12A (myosin light chain 12A)
- VDAC1 (voltage dependent anion channel 1)
- ITGA6 (integrin subunit alpha 6)
- ADAMTS9 (ADAM metallopeptidase with thrombospondin type 1 motif 9)
- EMP1 (epithelial membrane protein 1)
- HSP90AB1 (heat shock protein 90 alpha family class B member 1)
- BICD1 (BICD cargo adaptor 1)
- RPL26 (ribosomal protein L26)
- RPS17 (ribosomal protein S17)
- RPLP2 (ribosomal protein lateral stalk subunit P2)
- PAX8 (paired box 8)
- RPS25 (ribosomal protein S25)
- ATG7 (autophagy related 7)
- HSPD1 (heat shock protein family D (Hsp60) member 1)
- RPL19 (ribosomal protein L19)
- LAMC2 (laminin subunit gamma 2)
- CAPN2 (calpain 2)
- SEPTIN7 (septin 7)
- HNRNPA2B1 (heterogeneous nuclear ribonucleoprotein A2/B1)
- UACA (uveal autoantigen with coiled-coil domains and ankyrin repeats)
- RPS3 (ribosomal protein S3)
- SH3TC2 (SH3 domain and tetratricopeptide repeats 2)
- RPS14 (ribosomal protein S14)
- KRT19 (keratin 19)
- HMGB1 (high mobility group box 1)
- LPP (LIM domain containing preferred translocation partner in lipoma)
- RPS11 (ribosomal protein S11)
- TM4SF1 (transmembrane 4 L six family member 1)
- RPLP1 (ribosomal protein lateral stalk subunit P1)
- RPL5 (ribosomal protein L5)
- SHANK2 (SH3 and multiple ankyrin repeat domains 2)
- S100A6 (S100 calcium binding protein A6)
- RPS13 (ribosomal protein S13)
- EIF5B (eukaryotic translation initiation factor 5B)
- RPL38 (ribosomal protein L38)
- CLDN1 (claudin 1)
- DIAPH2 (diaphanous related formin 2)
- SRGAP1 (SLIT-ROBO Rho GTPase activating protein 1)
- INPP4B (inositol polyphosphate-4-phosphatase type II B)
- CAP1 (cyclase associated actin cytoskeleton regulatory protein 1)
- SLC25A37 (solute carrier family 25 member 37)

Set: Lipoic acid_HEC-1-A
Lipoic acid perturbation in HEC-1-A cell line (Tahoe Therapeutics)
